Gene set: Epidepride
Species: Homo sapiens
Database: Enrichr library LINCS L1000 Chem Pert Consensus Sigs
Set type: genes differentially expressed after treatment with a drug or compound
Resource: https://maayanlab.cloud/sigcom-lincs/#/Download

Up-regulated or higher (248):
ACAT2, ACP5, ACTA1, ADAT1, AEBP1, ALDH1A2, ALOX5AP, AMMECR1, ANP32B, APOD, AQP3, ARHGAP25, ARHGDIB, ARMCX6, ASCL1, ASS1, ATP10B, ATP2A3, BBOX1, BCAM, BGN, BHLHE41, BIK, BIRC3, C1S,
CACNA2D2, CALML3, CANT1, CASP10, CCL2, CCL20, CD19, CD248, CD27, CD34, CD3D, CD44, CD79A, CEACAM5, CEACAM6, CHAC1, CHI3L1, CHI3L2, CHIC2, CHST1, CIB1, CKM, COL3A1, COL6A3, COL9A2,
COMMD8, COPS7A, CPM, CTSK, CX3CL1, CXCL1, CXCL5, CXCL6, CXCL8, CYBA, CYP1B1, DDX39A, DEF8, DHRS9, DKK1, DLK1, DNAJC10, DNAJC9, DUOX2, EEF1A2, EHF, ELN, ENPEP, EPHA3, FA2H,
FABP5, FABP7, FAR2, FBLN5, FHOD1, FKBP9, FRZB, FST, GABRP, GALNT6, GDF15, GGA1, GGCT, GIMAP4, GLB1L2, GMDS, GMFG, GPM6B, GPNMB, GRAMD1C, GSAP, GTPBP8, GUF1, HAL, HIP1R,
HMG20B, HOXC10, HOXC6, HS3ST1, HS3ST2, HSD17B12, HSPD1, ICAM2, IFI16, IFI44, IFI44L, IGFBP4, IL13RA2, IL17RB, IL1R1, IPO13, IQCK, ISG20, ISLR, ISYNA1, ITGAE, ITGAV, JAG1, KCNJ16, KLHL41,
KMO, KRT17, LCK, LGALS1, LGMN, LHFPL6, LSM5, LTB, LTBP1, LTF, LUM, LYPD1, LYZ, MB, MCAM, MFSD12, MGAM, MGP, MICALL2, MLC1, MMP1, MMP10, MMP3, MMP7, MMP9,
MREG, MS4A1, MT1F, MTA1, MYBPC1, MYH2, MYL1, MYL2, MYOT, NBN, NFATC3, NFIB, NIT2, NKX2-2, NOTCH3, NPL, NPRL2, NRIP3, NTRK2, P2RX5, PAX5, PBK, PCSK5, PDLIM3, PDLIM4,
PDZK1IP1, PGF, PGGHG, PIPOX, PLAT, PLK1, PLVAP, PMEPA1, POU2AF1, PRAME, PRR7, PTGDS, PTHLH, PTPN13, PTPN7, PTPRCAP, PTPRN2, PYGB, RAMP1, RARRES1, RETREG1, RGL1, RGS10, RGS13, RPS6KA2,
RRM1, RUFY3, S100A11, S100B, S100P, SCAND1, SDHAF3, SERPINB5, SHCBP1, SLA, SLC4A4, SLCO3A1, SLN, SOBP, SPAG1, SPARCL1, SPC25, SPINK1, SPOCK2, ST8SIA1, STAG3, STUB1, SUSD5, SYNM, TARP,
TATDN2, TCEAL9, TCN1, TFF3, THBS4, TLR4, TMEM176A, TMEM45A, TNFAIP6, TNFAIP8, TPSAB1, TPSB2, TRIM14, TSPAN3, TSPYL5, TTN, UMOD, VNN1, VWF, WFDC1, WT1, YWHAE, ZNF580

Down-regulated or lower (243):
AAMDC, ADCY1, ADGRE5, ADH1B, ADIPOQ, ADIRF, AFF1, AHCYL1, ALDH3A2, ALPP, AMOTL2, ANOS1, APLP2, APOA1, APOA2, APOC3, ARHGAP44, ASH2L, ATG3, ATP6AP2, ATP6V1D, ATP9A, AUTS2, BEX4, BST2,
BTBD3, BTN3A3, C3, CA2, CAMK2N1, CCND1, CD177, CD200, CD36, CD55, CDH1, CDK5R1, CERS2, CHGA, CITED2, CLIC3, CLIC4, CLNS1A, CLU, CNIH4, CNOT8, CNTNAP2, COBL, COL11A1, COLEC12,
CPVL, CST1, CST4, CTNND1, CTSA, CTSB, CXCL11, DDX17, DDX3X, DEPTOR, DFFA, DKK4, DLD, DNAJA3, DNAJB9, DNASE1L1, DPP4, DSG2, DSP, DST, DUSP1, DUSP2, DUSP5, EIF2S3, EIF4A2,
ENGASE, ENPP2, ETS2, EXPH5, EXT1, FABP4, FAM3C, FBLN1, FERMT2, FGF9, FGG, FNBP1L, FOLR1, FOXN3, FOXO4, FSD1, GAB2, GBP2, GCH1, GHR, GLO1, GNAS, GPATCH8, GPC4, GPR161,
GREM1, HBB, HLA-G, HMGB3, HMGCS2, HP, ID1, IDO1, IER5, IL18, IQGAP2, IRF1, IRS2, IVNS1ABP, JADE3, JMJD1C, JUNB, KANK1, KLF5, KLHDC2, KRT18, KRT8, L1CAM, L1TD1, LAMB1,
LAPTM4B, LDOC1, LOX, LRIG1, LRRC15, MAP7, MAPK1IP1L, MEIS1, MFAP5, MGST3, MPPED2, MPZL2, MTCL1, MYOF, NAP1L3, NEDD4L, NFKB2, NPIPB3, NPPB, NPTX1, NR1D2, NR2F6, NR4A1, NUAK1, OLFML3,
OPN3, OSBP, P2RX4, PAK1, PANK3, PDE2A, PDGFC, PDP1, PERP, PGRMC2, PHACTR2, PHYH, PIEZO2, PLK2, PLS3, PNRC1, PPP1R15A, PPP2R5E, PRDX2, PRDX6, PRUNE2, PSMB8, PSMB9, PTGER3, PTGER4,
PTGIS, PTP4A1, RAB6A, RAP2C, RAPGEF2, RARRES2, RASA1, RBM7, RBP4, REXO2, RFNG, RGS1, RNF11, RNF111, RNF38, RNF43, ROR1, RRS1, SCML1, SCNN1A, SEC23A, SEMA3C, SERPINI1, SFRP1, SIK1,
SLC12A8, SLC16A5, SLC25A24, SLC26A2, SLIT2, SMAD7, SORBS1, SOX17, SPINT1, STMN2, SYT17, TAP1, TCF4, TENM3, TGFBR2, TGM2, TJP2, TLK2, TNS3, TPD52L1, TPST2, TSC22D2, TSPAN5, TSPAN6, TSPYL1,
TSPYL4, TWIST1, UBL3, UBQLN2, VCAN, VEGFC, VSNL1, VTN, XPO7, YPEL5, ZFAND5, ZG16, ZNF217, ZNF394, ZNF586, ZNF652, ZNF91, ZSCAN18
